Perturbed factor: MAX (DataSet_02_192)
Species: Homo sapiens
Database: KnockTF
Method: differential expression after knockdown or knockout of a transcription factor or cofactor; direction is not given

Most changed genes, in the source's order (500):
PGM5, ANKRD18A, CMKLR1, CHST5, RNF112, APCDD1L, ZBTB16, IL24, SLC26A8, MN1, CHRNB4, ST3GAL6, GOLGA6A, CFAP95, PLAC8, CD14, GALNT3, FZD3, TM4SF1, RAX, GSTM5, RBP1, RPP38-DT, RPL13AP20, MARVELD3,
EPS8L3, HSD17B2, RND3, C11orf42, KCNQ1, TACR1, ZMYND15, CCDC149, SBSN, ADAM32, LDB2, FBXO16, ACTA1, HAL, SPMIP5, ZFP42, DTNA, MBP, OVCH2, CCNJL, LRRC49, NLRP7, ACTL9, ZFP28, CCL3L3,
PSG4, GDF10, TLX1, CSF3, C9orf153, LCN12, TULP1, SLC26A5, MOG, ZNF827, NXPH1, FGF7, SLAMF8, CD209, ASB2, DNAI7, SLC9A4, CHRNG, TREH, OXGR1, SLC6A20, MEFV, GHR, CFAP276, ATP13A4,
CLVS2, DPYS, GGNBP1, FXYD4, PRRX2, CHGA, PCSK5, SPEF1, DBIL5P2, NAGS, CDH20, LINC02393, PGM1, AADAC, VEGFD, IL13, OMP, FAM110C, REPS2, SLC4A9, TMEM63C, EPHB1, FCER1A, ANO1, CIMIP2A,
RAMP1, SERPINA1, FAM3D, CXorf58, TFF3, MATN3, HNF1A, NLRC5, PDE1C, LRRC19, DOK7, PROX1, SLC26A9, NOX5, PTPN14, ZNF610, OR6V1, VSIG2, PRSS22, CLEC4A, CNTN5, NKD1, IBSP, ANGPTL7, ARMCX4,
TIE1, TRIM60, SIGLEC15, TSNAXIP1, PTPRO, C1orf220, OTOF, CNGA1, ITK, LRRC43, FLVCR2, ADAP2, ARHGEF33, DRD2, SORCS2, LINC01816, CPM, FNDC7, SNX7, TMEM212, LY75, PCSK2, IL17RD, ZBED2, FOXE3,
ZAR1L, ST8SIA5, NKX3-1, SP7, NLRP9, LOC63930, TSPAN1, SYNE1, RAPGEF4, FOXD1, GSDMA, MEG8, SCGN, ZDHHC1, KLHL33, GFPT2, TNFRSF11A, NECTIN4, NSG2, SLC14A1, MSMP, SCN5A, SOD3, TNFRSF18, TAS2R41,
RYR3, IGFBP6, CRHR1, H3C1, ANOS1, CP, IGSF9B, PDGFRL, KLF12, PLEKHG3, TTC29, SIK1, IHH, AFAP1L2, CIMIP2C, TCIM, SLC9A9, CRIP1, EMX2OS, SSTR3, ALPK2, PRDM6, PTPN3, WNT11, TBX10,
USP50, SLITRK1, ZNF853, NBEA, TLX2, OGN, BICDL2, AMN, SULF1, BOLL, PACRG, CSF1R, ZFP91-CNTF, CACNA1H, WWC1, NR0B2, RBMS1, ABCG4, EDA2R, SEC14L4, B3GNT6, ZSCAN10, NACA4P, GSDMC, RAG2,
S100A3, FAIM2, NRP2, MAP1LC3C, LOC440700, MYOF, CORIN, RAB34, PRSS36, BAIAP2L2, PPP1R1B, SOX13, ISL1, KCNK2, GLI3, SLC16A10, GRIA2, DAB2IP, CNTN4, CTRC, CLEC3A, KRT1, TAS1R2, CNTN2, ZNF667,
DCN, RASD2, CABP7, CCL22, IL1RN, SLC28A1, ABCA1, SAMD14, NCF1B, MYH6, COLQ, RAB9BP1, LTF, MYBPC2, PRSS33, ENTREP2, HEY2, HSPB8, NPY1R, GLDC, ELAVL3, LRIT2, SPDYA, ALDH7A1, LEFTY2,
PSORS1C1, CYCSP52, COXFA4L3, WDR38, PITX3, NPFF, CAMK2B, NCAM1, OR6K3, GJB5, LIF, RASGRF1, CCDC87, CD4, PPY, CALML6, IYD, UTS2R, VSTM2L, BMP6, FUT6, ANKRD35, FGF1, ACTC1, CLDN22,
TRIM9, DQX1, DDC, STRA8, TDRD10, SKAP1, PAPPA2, KCNH3, CIMIP2B, FOLR3, SLC6A12, C11orf16, ANKK1, ZNF483, CHI3L2, UPK2, APOA2, FJX1, FLACC1, CYP3A43, SLC26A3, FGL1, MFAP2, MYO1B, ACY3,
FST, FBN2, SVOPL, CADM3, C8orf48, SELP, CXCR2, CALHM6, C9orf152, SPATA31J1, ANKRD36BP2, KRTAP5-9, PGA5, HP, SPMAP1, TEKT2, HCK, GABRR2, RIPOR2, HAVCR2, TMEM47, CLDN1, SMCR5, CELSR1, DCDC2,
CCR9, SNHG28, CACNA1E, ACSM4, PALLD, ZNF382, LRRC2, H3-5, NPW, BTBD6, EBF4, SATB1, FIBCD1, ALKAL2, PARP8, NPNT, PRODH2, MIA, SGCB, ZMYND10, TAS2R60, IGSF22, SYCE1, SLA, GRP,
CEACAM20, ARHGEF4, MDGA2, DDX43, BGN, NT5C1B, HMX2, GSTA2, NEU4, ADARB2, TNNC1, DDAH1, ZFP2, IL17C, CD109, DLEC1, NBL1, SLC9A7, LIX1, ITGA2, CPNE4, GCNT1, METTL27, CSF2, DUSP6,
ATAD3C, ANO2, DGCR5, UGT1A6, VASH2, SCUBE2, HSPA12A, FRMD3, GPX1, CPE, WDR72, DISP2, PADI4, TNF, COL21A1, FGD3, HIGD1B, SOX8, FRY, ASPN, RARRES1, HOXC11, KCNC1, MATN2, FHOD3,
ABCG5, FBLN7, CDH22, C10orf90, CACNA2D3, GABRB1, CAGE1, CXXC4, NIPAL4, CLVS1, TRIM72, NLRP10, PRKG1, EFCAB6, ATP13A5, ADRA2B, PLPP1, PLPPR4, RAB9B, CRB3, TEX12, CIMIP5, AUTS2, DCST1, PDE7B,
KCNG2, PCDHA3, VENTXP1, COL17A1, MGLL, FBLN1, AQP6, RASSF2, OLFM3, PARVG, RGL1, IGF2, PSCA, NOXO1, TMEM132E-DT, FER1L4, SLC4A11, KIAA0319, FAM78B, LOC100128164, DNAH7, FLJ21408, CALHM3, PODNL1, P4HTM,
KLK15, ATP4A, VWA5B2, CARMIL1, CDHR3, GPR137B, NKG7, LOC284344, MYRF-AS1, NTN5, OSCP1, AKR1C4, SYN2, GDF9, ZNF470, TNIP3, JPH4, SERPINF2, KLF2, TFF1, LCN15, MACROH2A2, HSD11B2, A2ML1, COL16A1
